mannitol hordeum vulgare gpl1340 gse10330 chdir
Homo sapiens, Enrichr library Drug Perturbations from GEO 2014

Study: GSE10330
Set type: genes differentially expressed after treatment with a drug or compound
Resource: http://www.ncbi.nlm.nih.gov/geo/

Up-regulated or higher (100):
13-HPL, AS2, ATG9, BECN1, CA1, CA5A, CAX, CLO2, CNX1, CRA, CSNK2B, DAD1, DRF1.3, ES1A, GALDH, GDI1, GNAS, GPI, GR2, H3, HAK4, HLA-DRB1, HOR3, HVEMF2B, HVEMF2C,
HVIDEF1, HVISO3, HVLSI6, IDI1, KAS12, LOC100127230, LOC100127236, LOC100136806, LOC100191091, LOC100286753, LOC548112, LOC548125, LOC548167, LOC548177, LOC548196, LOC548201, LOC548205, LOC548208, LOC548211, LOC548212, LOC548217, LOC548236, LOC548238, LOC548242, LOC548243,
LOC548244, LOC548245, LOC548248, LOC548255, LOC548260, LOC548262, LOC548265, LOC548266, LOC548267, LOC548277, LOC548283, LOC548299, LOC548302, LOC732669, LOC732671, LOC732673, LOC732694, LOC732695, LOC778365, LOC778376, LOXA, LYSMR2, M12, MLA7, NHX3,
NTRC, NTSR1, PAZ1, PETE, PGLCAT4, PGLCAT7, PI2-4, PM19, POLR2B, POMC, PR-10, PRX5, RAR1, RCAB, RGA S-L8, RGA S-REG19, SD10, SLC39A7, STV3, TRX1, UGE1, UGE2, UXE3, XET6, XYLT1
